Gene set: CISD2
Species: Homo sapiens
Database: Harmonizome dataset CM4AI KOLF21J CRISPRi Gene Perturbation Atlas
Description: CDGSH iron sulfur domain 2. The protein encoded by this gene is a zinc finger protein that localizes to the endoplasmic reticulum. The encoded protein binds an iron/sulfur cluster and may be involved in calcium homeostasis. Defects in this gene are a cause of Wolfram syndrome 2. [provided by RefSeq, Mar 2011] (NCBI Entrez Gene Database, 493856)
Set type: gene perturbation
Association: gene-gene perturbation associations by differential expression of gene A following perturbation of gene B
Measurement: gene expression by RNA-seq

Increased expression (250):
VIT NKAPL TMEM176B BTK PDIA2 PON1 PCDHB1 TM4SF4 TMEM151A TOMM20L PEAR1 MICALL2 AGTR1 LDHD DEFB1 PCDHB11 ARL5C IFIT2 PCDHA8 HBA2 P2RY8 WEE2 TSSK4 MYT1L HLF
TMEM100 AADACL4 CSTL1 LRRC10B LCN15 UBA7 SMIM5 CRH CRIP1 ACVRL1 MISP PTK6 SP6 OIT3 MGARP USP50 ASB14 ASB12 SCNN1G MFAP5 PBOV1 PECAM1 UNC45B THRSP CXCL2
TRPV2 RAPSN ABCA4 LY6S AJM1 MSANTD5 LOC122539214 SMIM41 ZNRD2 GGTA1 GOLGA6L7 EIF2S3B GNGT2 HAO2 RAG1 CABCOCO1 TAFA3 DNAAF19 PNMA6F FAM240C EXOC1L FAM240A ADAMTSL4-AS2 IRF2-DT FYB2
CFAP299 ODAPH GARIN2 LOC107986837 PLN DUSP8 SAA4 CACNG2 SCN7A C1QL3 RNF113B BHLHA9 NPIPB9 MSX1 LIX1 CKM C3orf80 OOSP1 ARHGAP15 FOXN4 TAF9B GSG1L ASB9 FOXC2 RASD2
TUBA4B LTB LGSN GPR85 STARD6 IRF8 RUFY4 S100Z CYSLTR1 IL21R ADAM7 TREH SNX31 ODF1 C2CD4A HCLS1 FOXE3 TMEM139 TESPA1 LCNL1 TMEM154 CMTM5 GP1BB LRRC43 RSAD2
MRLN PSKH2 OR56A4 EDN3 DNAH12 OPRK1 RUMY3 BCO1 ORM2 ORM1 LGALS12 TSPAN16 ERVV-1 KCNA5 LAMB4 TM4SF19 CXorf58 GOLGA8R GOLGA8Q MYLK2 CSF1R TEX19 KLK4 C8G IL9R
CRYBA4 SULT1E1 NT5DC4 IDI2 NCR3 LYPD3 SH2D1A PHOX2A DMRTC1 FAM25A HRG ADIRF PAQR6 TRAM1L1 FADS6 DSPP MT1M CD38 GALNT9 TRPM1 TMEM88 MYOZ2 ZBED6 MEIOB TGM2
NRSN1 TPRX1 TMIGD2 FZD1 DNAJC28 NR4A3 TBC1D28 STEAP4 LHX1 FNDC5 KRT8 ERV3-1 IGFBPL1 DHX58 PPP1R3C ORAI3 CC2D1B CDC45 ZNF417 TMEM14B YJU2 ARMH4 RAB11FIP3 ACSL1 PIH1D2
HMX2 KRTAP5-11 EPHA8 ZNF853 TULP2 NAT2 ABCD4 MAP1LC3B PIM2 SLFN12 TMOD3 DGAT2 ARHGAP21 FGF18 TAF1A TRIM27 SH3PXD2A ARPC3 ZNF420 M1AP ABLIM3 SEC22B DLX4 ECEL1 ITIH6
UCP2 HLA-G ANXA1 GPC2 ETFB SMAD6 CORO1C TENT2 GREB1L KLF6 RTN4IP1 ASXL2 ZDHHC19 OPRD1 PRKCG TRAF1 CABIN1 TJP1 SPEN ANKRD36B KMT2E ARHGEF35 FOXM1 ABCC8 DHX37

Decreased expression (88):
UNC5A, CNR1, MMP26, GPR34, CHGB, RTP1, CLCN1, ELL3, POLR2J2, METTL24, OR2H2, PSORS1C2, STOML1, FAM86B2, GABRA1, ENPP3, ABCC6, SYCP1, AP5S1, HPCAL4, KLHL31, NR1I2, HAPLN1, SPOCD1, PRDM6,
HLA-DMB, C6orf163, C2orf72, INPP1, DAPL1, ZNF497, PEAK3, KCNA7, MFSD6L, FAM110D, SLC52A1, MYH9, CTDSP1, THOC6, WDTC1, GDF15, CLDN15, EFCAB6, AP1G2, RAB10, MTO1, CST6, KCNJ12, FLT4, EXOC3L2,
CSRNP1, METTL18, FGFR3, SDHAF2, NIBAN1, GNB3, NRIP2, PHIP, PCDHGA6, RASGRP4, MFSD12, KIFAP3, PRMT6, CCNJL, KCNT2, TENT5B, PKMYT1, ZNF587, GLIPR1, GRIA4, MAPKAPK5, BECN1, CHEK2, GALNT17, ZFP64,
EIF5, MSANTD7, SMAP1, ECE1, SMARCD3, RGS14, API5, ZKSCAN5, ATM, SLF2, CDH1, COLGALT2, SNX14
